# CPC009 PC3 6H-flunisolide-10.0

Organism: Homo sapiens
Source: Enrichr library LINCS L1000 Chem Pert
Set type: genes differentially expressed after treatment with a drug or compound
Resource: https://clue.io/

Up-regulated or higher (20):
HUS1, IGHM, IGHMBP2, IMPG1, KAT8, KCND3, KDM4A, MSX1, MYCBP, OGT, PGAM1, PRR14L, PTMA, SIGLEC8, TAX1BP1, ZNF783, ZNF79, ZNHIT2, ZNHIT3, ZNHIT6

Down-regulated or lower (3):
GNAS, H4C4, KIF14
